Organism: Homo sapiens
Source: Harmonizome dataset LINCS L1000 CMAP Chemical Perturbation Consensus Signatures
Set type: small molecule perturbation
Association: gene-small molecule associations by differential expression of gene following small molecule perturbation
Measurement: gene expression by L1000 assay

Increased expression (221):
DHX32, CPN1, C19orf53, COX6B1, CR2, S100A10, RPL8, FGG, GIPC1, KHDRBS2, TEX10, PSMD4, MRPL12, SLC19A4P, DUSP22, GALE, GFRA4, KIF26B, LRPAP1, FHL3, DRD1, PDCD5, AICDA, NME1, SP140,
RAD23A, KCNA2, TPD52L2, FRS3, EMILIN2, DAP, RPL5, MPST, FGF20, CSNK1G1, HTATSF1, TESPA1, MTSS2, SLC43A1, FGA, ESD, SLC9A7, KIF1C, DRAP1, ZNF444, GNPAT, MUC16, HCN2, KCTD20, POLR1C,
NPY1R, SPANXD, FOLR1, SNTB1, IRAK3, TMED9, IL27RA, NEDD4, TNFRSF17, POP4, CYTIP, ACOT13, STX10, TFDP3, RPL35, RASL10A, MRPL23, ST3GAL6, RPLP2, TIMP3, NSA2, FAM32A, SYNE3, STEAP1B, SMAGP,
BSPRY, EDF1, ILK, NHERF2, ERO1A, TP53BP2, MFGE8, PFDN6, DRD5, PRMT5, LRRN2, GADD45GIP1, DCTD, POLH, FLII, PSMC3, TMOD2, URI1, UBAC1, SCRN1, FLRT3, TBCA, AQP4, PLS3, IL4,
RPE, LAPTM4B, RGS20, SLC17A9, CETP, SLC12A6, KRT81, ZNF814, ART3, KCNE2, ADAM8, SFTPB, HDHD5, IL1RAPL2, DKK4, SLC13A4, POU3F4, CSTB, HTR2C, STK4, KLF3-AS1, NUDT21, DNPH1, NDUFS3, GABRR2,
STT3A, MAPKAP1, GRHPR, SLAMF7, LRP6, FGF5, SLC66A1, BAALC, ALDH3A2, TBC1D29P, CALR, PSG4, ALDH3B1, CLNS1A, RCVRN, SPEF1, UNC93A, LECT2, CSF3R, CNN3, ACTN1, RAC2, OTOF, RPL28, RPL3,
CRHBP, PIH1D1, CHM, FAM216A, AHCY, UQCRFS1, ATP2C1, MS4A2, SLC43A3, NVL, EIF4EBP1, MILR1, HSP90B2P, KCNQ4, MRPL33, RFXANK, TBCE, YBX3, PTBP3, ADH1B, MAP1S, APAF1, UXT, PIK3R2, SNX5,
DPAGT1, CST1, TIMM50, PON3, ITGA2B, CLSPN, ELOA2, CCL27, SFTPD, DMAC2, ZNF22, ELOB, TAPT1, EEF1B2, SPP2, PACC1, GABRP, NARS2, GP2, DFFA, PCDHGA10, ADRA1D, RAP2C, NOTCH1, FXYD5,
LAMC1, ITM2C, OBSL1, PLA2G2F, LRRC61, ANKRD2, RXRA, EXOSC7, C11orf16, TRIP6, MAPK14, OXT, IFT46, PTPN14, ADISSP, MCFD2, FH, OLAH, ITPA, LMTK2, CD101

Decreased expression (242):
FAAH, IRF1, ZBTB10, ACKR1, MTMR9, CPE, ACKR3, TBX3, MTHFD2, TMEM50A, C2CD5, ADGRG6, FECH, ZBTB24, RNF41, SLC16A6, SMPD3, CRYBG3, SAYSD1, CD247, CSRNP2, STMN1, PHLPP2, TBC1D9, CDK19,
BEST1, SELE, AKR7A2, B3GALT4, SPOP, TLK2, H3-3B, AMD1, TYROBP, GLT8D2, INPP4A, BCOR, RNF167, NACAD, TRAFD1, CRY1, KIF5C, ELAPOR1, HOXB13, ATF5, EPB42, POLR2B, PRUNE2, ZDHHC17, NKX3-1,
PRKACB, MUC3A, JADE3, AKR7A3, RPIA, APOLD1, ZMAT4, FARP2, DYRK1A, PRDM4, TIMM22, ADAMTS1, EOLA2, EOLA1, ZNF276, LPCAT1, STRADA, NR2C1, DHRS7, PPP1CC, LYPD3, NPTX2, ETNK1, WDR45, HIVEP2,
CCNB2, VSIG10, FRYL, DERL2, SPOCK1, SLC8B1, FLRT2, FAM13B, TTC19, KLHL18, DDX5, ZNF329, AOC1, OGN, TMPRSS2, KIAA0040, KLK2, NUP58, FYCO1, FOLH1B, GPRASP1, KLK3, NDUFB2-AS1, SRPK2, DIXDC1,
ZNF556, LYZ, USP9X, LINC01587, GPRASP3, AMPH, ADAM12, SOCS1, BMP5, ZHX2, CIRBP, SFMBT1, BMX, RALGAPB, RAI2, CNNM4, PDGFRL, RRM2, HAGH, DOP1A, HMGN2, FGF2, ZNF84, PIK3R3, MCL1,
TTC39A, H2AC6, AGO2, PARP12, NCALD, SV2B, ITIH5, REV1, TGFB3, PLGRKT, WWOX, PPFIA2, FMO1, GDPD3, PLCL2, ARHGEF5, PTRH2, TRMT5, SCGN, CHSY1, WFDC1, GAREM1, CPQ, LRCH1, HCK,
GLCE, DCAF1, TERF1, IL32, SLC25A28, HIVEP1, SLC17A7, ITSN1, GFOD3P, DMTN, SPON2, CD6, LMOD1, CD3E, RAB17, ADRA2A, INSM1, VASH2, DAB2, IL6, GCC2, VPS13C, NAA16, TMEM268, NOVA1,
TARP, DUSP5, CCL2, ZBTB11, TRIM52, CNPPD1, BMP6, KLK12, WTAP, DGCR5, RIPK1, AHSP, BSDC1, PDZRN4, OLFML1, OSTM1, RYBP, SNTB2, EGOT, PTGES3, HPS1, ZNF410, CXCL14, ARHGAP4, TTLL7,
SSPN, ADAMTS9, NALF1, SYNJ1, SNRK, GSTM3, EXOG, MYLIP, FAM174B, MTUS1, LIM2, SEC14L5, CD3D, TNXB, MAB21L1, RHD, NKAIN1, ZNF785, PDHX, LSG1, CCSER2, HBQ1, ITGB2, MIS12, TBX21,
MYH11, MAPRE2, CNN1, SRSF11, DNMT3B, ODC1, ZNF451, KIF22, ECHDC2, OLFM4, HCCS, HECTD4, CIT, PIKFYVE, C1S, MFAP4, ZNF271P

Set: BRD-K16791544
